Growth inhibition genes in vitro in CT26
Mus musculus, BioGRID ORCS

Hit genes are enriched upon KO in CT26 cells grown in vitro

Cells: CT26 (Colonic Cancer Cell Line)
Setup: Timecourse, 10 Doublings
Phenotype: cell proliferation
Library: Mouse druggable genome (Elledge, 2021) (CRISPRn, knockout, Cas9)
Format: Pool, positive selection
Genes scored: 7253
Analysis: MaGeCK
Hit criterion: Score.4 (FDR) < 0.1
Study: Martin TD (2021), PMID 34529489

Hits (54):
- Gls (glutaminase): Rank 1
- Trp53 (transformation related protein 53): Rank 2
- Agap1 (ArfGAP with GTPase domain, ankyrin repeat and PH domain 1): Rank 3
- Arl4c (ADP-ribosylation factor-like 4C): Rank 4
- Slc22a23 (solute carrier family 22, member 23): Rank 5
- Braf (B-Raf proto-oncogene, serine/threonine kinase): Rank 6
- Mapk1 (mitogen-activated protein kinase 1): Rank 7
- Csnk1g3 (casein kinase 1, gamma 3): Rank 8
- Ifnar1 (interferon (alpha and beta) receptor 1): Rank 9
- Snx3 (sorting nexin 3): Rank 10
- Wsb1 (WD repeat and SOCS box-containing 1): Rank 11
- Kdm2b (lysine (K)-specific demethylase 2B): Rank 12
- Riox1 (ribosomal oxygenase 1): Rank 13
- Arid1a (AT-rich interaction domain 1A): Rank 14
- Prdm15 (PR domain containing 15): Rank 15
- Pigl (phosphatidylinositol glycan anchor biosynthesis, class L): Rank 16
- Stk40 (serine/threonine kinase 40): Rank 17
- Nuak1 (NUAK family, SNF1-like kinase, 1): Rank 18
- Ldlrap1 (low density lipoprotein receptor adaptor protein 1): Rank 19
- Prep (prolyl endopeptidase): Rank 20
- Ccn2 (cellular communication network factor 2): Rank 21
- Eef2k (eukaryotic elongation factor-2 kinase): Rank 22
- Ctcf (CCCTC-binding factor): Rank 23
- Traf3 (TNF receptor-associated factor 3): Rank 24
- Pi4k2b (phosphatidylinositol 4-kinase type 2 beta): Rank 25
- Enc1 (ectodermal-neural cortex 1): Rank 26
- Arid1b (AT-rich interaction domain 1B): Rank 27
- Pptc7 (PTC7 protein phosphatase homolog): Rank 28
- Ddi2 (DNA-damage inducible protein 2): Rank 29
- Stat1 (signal transducer and activator of transcription 1): Rank 30
- Pon2 (paraoxonase 2): Rank 31
- Slc19a2 (solute carrier family 19 (thiamine transporter), member 2): Rank 32
- Esr1 (estrogen receptor 1 (alpha)): Rank 33
- Gpx4 (glutathione peroxidase 4): Rank 34
- Tut7 (terminal uridylyl transferase 7): Rank 35
- Pawr (pro-apoptotic WT1 regulator): Rank 36
- Angptl4 (angiopoietin-like 4): Rank 37
- Lonrf1 (LON peptidase N-terminal domain and ring finger 1): Rank 38
- Lpar2 (lysophosphatidic acid receptor 2): Rank 39
- Pank4 (pantothenate kinase 4): Rank 40
- Kcnab3 (potassium voltage-gated channel, shaker-related subfamily, beta member 3): Rank 41
- Pld1 (phospholipase D1): Rank 42
- Hs6st2 (heparan sulfate 6-O-sulfotransferase 2): Rank 43
- Ubqln2 (ubiquilin 2): Rank 44
- Gnai2 (G protein subunit alpha i2): Rank 45
- Naa10 (N(alpha)-acetyltransferase 10, NatA catalytic subunit): Rank 46
- Arsk (arylsulfatase K): Rank 47
- Znrf1 (zinc and ring finger 1): Rank 48
- Gsk3b (glycogen synthase kinase 3 beta): Rank 49
- Dusp23 (dual specificity phosphatase 23): Rank 50
- Cxcl1 (C-X-C motif chemokine ligand 1): Rank 51
- Usf2 (upstream transcription factor 2): Rank 52
- Tpst1 (protein-tyrosine sulfotransferase 1): Rank 53
- Pin1 (peptidyl-prolyl cis/trans isomerase, NIMA-interacting 1): Rank 54
